Organism: Homo sapiens
Source: Enrichr library LINCS L1000 Chem Pert
Set type: genes differentially expressed after treatment with a drug or compound
Resource: https://clue.io/

Up-regulated or higher (30):
ZNF83, JPT2, KAZN, ZNF443, LYRM1, CAPN6, AXIN1, ALDOB, RREB1, SIKE1, NPEPL1, PROS1, CLCNKB, SERPINB13, RPL18, RPA1, ZNF821, CDK17, TMEM97, PLXNA1, SYNGR3, SLC3A2, REEP4, CEP97, SPINK2,
ARHGAP35, ARL6IP4, PTK2B, SSTR3, CASKIN2

Down-regulated or lower (22):
AAK1, ALDH9A1, AQP8, ASPH, B4GALT7, BAG3, CALU, CCDC144A, CDC42, CDH6, CLOCK, DNTTIP2, HNRNPH2, KRT84, NOX4, OR7A5, PGGT1B, PGRMC1, PLEKHH3, PTPRC, SEC61A2, SNTB2

Set: CPC010 VCAP 24H-BRD-K73125384-10.0
